Gene set: NUDT21
Organism: Homo sapiens
Source: Harmonizome dataset CM4AI KOLF21J CRISPRi Gene Perturbation Atlas
Set type: gene perturbation
Association: gene-gene perturbation associations by differential expression of gene A following perturbation of gene B
Measurement: gene expression by RNA-seq
nudix (nucleoside diphosphate linked moiety X)-type motif 21. The protein encoded by this gene is one subunit of a cleavage factor required for 3' RNA cleavage and polyadenylation processing. The interaction of the protein with the RNA is one of the earliest steps in the assembly of the 3' end processing complex and facilitates the recruitment of other processing factors. This gene encodes the 25kD subunit of the protein complex, which is composed of four polypeptides. [provided by RefSeq, Jul 2008] (NCBI Entrez Gene Database, 11051)

Increased expression (221):
GPR52, MFAP5, KCNMB1, REN, SLC39A5, TRPV6, TRPV5, GSG1, PTGER2, PTGER4, GABRA1, LRG1, MAGEA4, ZEB2, NDST4, ZNF467, UNC13C, CYP4A11, UCP1, HBA1, OLIG2, CACNG1, TDRD9, NLRP10, EPHB3,
SGCA, CCDC83, BTBD16, HRG, HOXB3, RHOJ, NPC1L1, NRGN, SPAG8, SERTM1, KIAA2012, FABP12, DLX4, NUDT12, CRYGB, GALR2, SP5, RNF39, PRR29, FOXG1, VWA5B2, SPATA31H1, CAPN9, SPI1, SPEM1,
SPRR2F, C9orf43, IFIT1B, SPMIP11, DOK7, XKRX, RAX2, MCHR2, LOC124903372, CFAP97D2, BNIP5, PLAAT2, CCN5, VEGFD, CES4A, EIF4H, SAPCD1, OR52E5, OR51M1, GCSAM, OR8D4, AMBN, TEX101, CAPN14, SRL,
LY86, CSRP3, CLEC12A, FGF21, PDE1B, S100B, IMPG1, MS4A5, PCDHGC4, PCDHGC3, HAL, OR10AG1, IL1RN, TACR2, GLIPR1L2, SLC5A8, SEMG1, CALHM3, HPX, F2RL2, CD5L, TCP11X2, PAGE4, VWA3A, TTC16,
IGF2, JSRP1, SERPINA5, KCNK9, AKR1B10, CERS4, BTNL2, HHATL, CXCR6, FAM222A, PTGIR, NOX1, FGR, MXRA5, HPGDS, CCNA1, MEPE, CNR1, EOMES, TTC22, STRC, GOLGA8K, PDK4, KLHDC1, POU4F1,
SLC4A1, TH, ANKRD55, SIGLEC15, TP63, DAPL1, OR4D1, CD27, ORM2, CCL25, LRRC36, PRR15L, TEX38, DBX2, ANKRD33, PSMA8, AGBL4, PTPN7, LY6G5C, ALOX15B, C5AR2, TRPM8, PSORS1C2, TMEM86B, CMPK2,
DEFB134, TGM3, TMIGD2, RAB7B, CPZ, KRT17, PAG1, CMTM5, DAND5, RP1, DNAH8, SCGB1A1, TCF21, TRAF3IP3, KCTD4, ZUP1, NAXE, FOS, SCAMP3, ACTA1, MSS51, GHRL, PPP6C, LARP4, TVP23B,
CCNF, CEP68, B3GAT1, AP5B1, BNIP3, GNAT2, GORASP1, CACNA2D4, PRR11, FKBP5, PRKCSH, SVOP, IGSF22, MGAT4B, POLG2, MTARC2, BNIP1, CLCN5, TEDC2, SEMA6B, PPP1R15B, TCEAL1, SNW1, SALL1, SPDYE5,
TACC2, KIF5A, UBAC2, IPO5, PTPRJ, COL4A4, STXBP1, ATP6V1C2, ZNF264, GOLGA8B, SPAG16, CPNE3, INTS5, GALNT7, ANKRD24, SVOPL, HTATSF1, GTF3A, FITM2, STAC2, PIM2

Decreased expression (107):
CALB2, TRDN, FREM1, AP1S1, MED26, EHHADH, NUDT21, CFAP70, SELENOO, NOTCH2NLA, SLC67A1, TDRD7, RUSC1, CYP2J2, SYCE3, ATP1A4, GRM6, PRDX2, TSKS, CATSPERD, KHDC3L, LCN10, THPO, FGFRL1, HYI,
PARVG, CDH6, GIP, CD226, TMEM100, MANSC4, H2BC7, SHE, H3-5, MOG, TLR3, CAPS, PCDHA11, CLEC4C, CD52, RAB40A, RPL6, ALAS2, TMED6, CDH22, DCAF12L2, PAQR9, CCDC175, VMO1, SERF2,
PAQR6, TNFRSF1B, PIERCE2, OR52A1, PCDHB2, TMPRSS9, ZNF875, MIEF2, SIK1, KIF2A, TBCEL, ZNF460, HMX2, CHIC1, PARVA, INHBA, TMEM141, PRTFDC1, COL2A1, ZFP64, CIB1, UCK1, SPIN2A, VEGFB, B4GALT3,
CSGALNACT1, BTF3L4, DLL1, PAK1, DNASE2, PPP1R7, CYSRT1, SLCO6A1, NKAIN3, ARMC10, HIGD2A, CRAMP1, SOX8, UROD, CNTLN, MLLT6, PPEF1, SLC60A1, SP140L, PTPN5, PCDHGA10, FZD8, RPN2, R3HDM1, PSMF1,
ZNF529, LIMS1, PPIH, MCEE, NFS1, TAB2, PES1
